Gene set: CPC005 HT29 6H-trifluoperazine dihydrochloride-10.0
Species: Homo sapiens
Database: Enrichr library LINCS L1000 Chem Pert
Set type: genes differentially expressed after treatment with a drug or compound
Resource: https://clue.io/

Up-regulated or higher (10):
ADAM28 AKR1C3 B4GALT1 CBFA2T2 CPA2 CPS1 DSG2 MELK NAXD NOTCH1

Down-regulated or lower (9):
ALDOA, TBC1D1, DDX31, IPO7, DIPK2B, TCF12, TG, WWC2, CNPY3
